# Bimiralisib_NCI-H2030

Organism: Homo sapiens
Source: Harmonizome dataset Tahoe Therapeutics Tahoe 100M Perturbation Atlas
Set type: drug perturbation
Association: gene-drug perturbation associations by differential expression of gene following drug perturbation
Measurement: gene expression by RNA-seq

Bimiralisib perturbation in NCI-H2030 cell line (Tahoe Therapeutics)

Increased expression (100):
PM20D1, MT2A, RPL23, RPS12, RPS8, FTL, FGB, EIF1, HSP90AB1, CYP1B1, AKAP12, RPL37A, RPS19, RPL19, RPL36, RPL31, RPS29, RPS3, RPS2, CLU, FGA, NR4A2, RPS27, NTN4, RPL32,
RPL18, KYNU, RPS6, NFE2L2, RPL17-C18orf32, RPS23, RPL11, CNRIP1, RPS21, RPS25, CYP24A1, B2M, RPL28, RPL26, RPS17, RPL7, RPS15, RPL12, RPLP2, RPL37, BASP1, NPM1, FGG, ASTN2, RPS11,
RPS14, RPS10, RPS7, RPS27A, RPL8, RPL36A, NNMT, DSCAM, NFAT5, ID3, H1-2, ARIH1, PRRC2C, MYOF, RPL21, HNRNPU, SIK3, SON, TOP2A, AKAP9, PDE4D, PHF3, EDIL3, NAP1L1, RPL9,
RACK1, GPX4, ANP32B, SERF2, ATP5F1E, ALCAM, PPP1R15A, RPS5, CCL5, RPLP0, KTN1, ARL6IP1, NR4A3, UBE2B, TPI1, CHD1, BRD2, UQCRB, GOLGB1, SRRM1, RPL23A, BBX, PDE10A, RBBP6, DDX24

Decreased expression (100):
ROBO2, ERO1A, THSD4, DOCK4, IGF2, POTEF, CMIP, DYNC1H1, GRAMD1B, FTH1, PYGL, PKM, FMNL2, ACTG1, TM4SF1, IGFBP3, SAMD4A, VIM, EGR1, MCL1, HSP90AA1, FLNB, PITPNC1, CXCL8, DST,
KCNMA1, ACTN1, TRIO, IER3, SHANK2, S100A6, P4HB, ASPH, PTMA, TMSB10, MACF1, AK1, NAV3, ITGB1, LDHA, TFPI2, UBASH3B, RERE, RAD51B, AGAP1, HNRNPA2B1, ANXA2, STC1, APP, SIPA1L1,
TPM4, SRGAP1, MTHFD1L, VPS13B, EGFR, COPA, ARPC2, TTC28, USP34, SOD2, UTRN, PARD3, CAVIN1, NRG1, RPL35A, PTPRJ, MAML3, KPNB1, XRCC5, GPRC5A, SUPT3H, NEDD4L, CAP1, HMGA1, FLNA,
YWHAZ, GNB1, FKBP10, MAP1B, ACTR2, MAP4K4, NHSL1, ASAP1, LPP, GLIS3, SCD, ANGPTL4, HSPA5, ARHGEF28, SLC4A7, SPTBN1, NUMB, HDAC9, PLOD2, PFKP, SNX14, ZBTB20, TANC2, COXFA4L3, GLG1
